ATP5F1B
Homo sapiens, CM4AI KOLF21J CRISPRi Gene Perturbation Atlas, Harmonizome

Up-regulated genes (249):
ABCB4, ACKR2, ACSL1, ACVRL1, ADAMTS4, ALDH1A1, ALDH5A1, AMPD2, ANKRD31, ANOS1, AQP4, ARHGEF16, ARPC5L, ASCL3, ATOH1, ATP10D, ATP6V1F, BAIAP2, BAIAP3, BARX1, BBOF1, BCO2, BEAN1, BSX, BTN3A3,
C11orf91, C16orf54, C1R, C3orf62, C7orf57, C8orf90, CADM3, CAGE1, CARD14, CCDC13, CCDC175, CCDC68, CCDC74A, CCN6, CD24, CEBPA, CFAP52, CHRNA10, CIITA, CILP2, CIMIP2B, CLDN23, CLRN1, CLSTN2, CMPK2,
CMTM2, CNR2, COL25A1, COL6A6, COX8C, COXFA4L2, CPED1, CREM, CUBN, CXCR2, CYP27B1, DCDC1, DCLK2, DMRT2, DPEP3, DRC12, DRC3, DUSP29, ELFN1, EXD1, F10, F11, F5, FA2H, FAAH,
FADS6, FAT2, FBXL14, FKBP8, FMO2, GALNT5, GAREM2, GET4, GIP, GLB1L2, GMFG, GOLGA6A, GP1BA, GPA33, GPR3, GSTM3, GUCY2F, H2BC26, H3C1, HDGF, HSD11B1, HYAL2, IFI27L2, IQCC, ISLR2,
ISM1, ITGA4, KANK4, KDELR3, KIF19, KLHL10, LAMB3, LAMP3, LGI4, LMO2, LPIN1, LRRC43, LTBP2, LY6K, LYPD1, MAFK, MAN2B2, MAPK7, MASP2, MATCAP2, MECOM, MFSD8, MITF, MOGAT1, MON1A,
MROH8, MS4A4A, MST1, MT1G, MYH15, NANOGP8, NDUFAF2, NKAPD1, NLRC3, NOS3, NT5C1B, NUDT17, NYAP1, ODF2, OXSM, P2RY8, PABPC4L, PADI4, PCDHB14, PCSK6, PDE9A, PGA5, PGM5, PIGO, PIK3C2A,
PKD2L2, PKHD1L1, PLAT, PNMA2, PNPLA5, PODNL1, POM121, POU2F3, PRCD, PRR35, PSD2, PSKH2, PSTPIP1, PTH2R, PUS10, RAC2, RAMP1, RASSF9, RBM24, RBP2, RCOR3, RDH12, RFPL2, RGS3, RHOBTB2,
RORC, RP1L1, RTL4, RUMY2, RUMY4, RUNDC3A, RUNX3, SDR42E1, SEPHS2, SEPTIN7, SGK2, SH3RF2, SH3TC2, SIGLECL1, SLC14A1, SLC22A4, SLC25A28, SLC26A4, SLC26A9, SLC2A2, SLC45A1, SLC4A9, SLC7A14, SLC9B1, SMC1B,
SMIM28, SMOC1, SMPDL3A, SMTNL1, SPDEF, SPIRE2, STAC2, STAT5A, STING1, STPG4, STRC, SULT1A3, SWSAP1, SYT5, TBC1D2, TCF24, TECTA, TESK1, TEX48, THBD, TIGD2, TINCR, TMC1, TMEM200A, TMEM62,
TMEM79, TMUB2, TRHR, TRIM44, TRPC3, TRPM2, TTC22, UBN1, USP43, VPS9D1, VWA2, WFDC13, WFS1, ZBED6, ZCCHC14, ZNF165, ZNF184, ZNF470, ZNF497, ZNF528, ZNF547, ZNF688, ZNF750, ZNF99
